Gene list: TRIB1 knockdown 96h HCC515
Species: Homo sapiens
Database: Enrichr library L1000 Kinase and GPCR Perturbations
Set type: genes differentially expressed after knockdown, knockout, mutation or overexpression of the named gene
Resource: https://clue.io/

Up-regulated or higher (300):
ADGRB3, SPIDR, BPESC1, MORC1, BTG4, PDE6C, FBXL8, NOX3, IFNA5, RBMXL2, ADAM5, CELF1, PPFIBP1, XCR1, JAK3, PKD2L2, ZSCAN12, MLL4, ZNF696, LRAT, FAABTP, TTC12, SIRT4, TRMT44, KRT19P2,
CHRNB3, LOC100130331, LINC00474, PRDM11, LOC100127886, LDHAL6B, IL17A, FLJ11710, HCG4B, RPS7, CENPT, LOC100134713, RPL34, CYLD, TRMT9B, ZBTB33, GFM1, OCLM, ASB4, ZNF234, DRICH1, PPIA, FAM114A2, RPS3A, ZNF3,
TRPC5, GDF11, ZNF460, OR7A17, SLC25A10, USP49, ACOT11, CCDC106, OR3A3, FAM204A, NOS2, TLL2, MCF2L2, CPLX2, RPLP1, OPRM1, LINC00588, PCDH11X, DCAF15, H4C4, STAG3L4, PDE10A, RARS2, TTC22, RPS2P45,
KRT18, PREX2, RPL7, SOX30, MAGEB4, THAP9, MEAK7, IFNA2, LLPH, H2BC15, NEK1, LOC100130741, TEX12, CYP2B6, CDY1, SYT12, LRP1B, FAM76A, LRRC3, DDX49, ZNF355P, URB1, CYP3A43, FAM13C, P2RX2,
NFKB2, ERC2-IT1, SYCE1L, DPF3, RAVER2, GPR85, ZNF780B, ZNF222, NLE1, HOXD9, ZNF391, DNPEP, ANKRD36BP2, ZNF442, GLP2R, CADPS, PPEF2, DUSP21, GP5, ZNF205-AS1, ABCC9, HEXA-AS1, PCDHA5, MUSK, MGC13053,
LRRTM4, IL2, ADRA1A, MCF2L-AS1, PAK4, IGLV6-57, SEMA6D, LATS1, CRYBA1, PRKN, KHDRBS1, SLC25A31, CHRNB4, CPLANE2, GNAO1, FGF23, LOC647070, UBA52, NUDT13, LINC00837, SPACA1, MIA2, ATG12, IDUA, NPY2R,
FOXD3, RRAGB, NKX6-1, SLC7A4, MTRF1L, PTPN6, GRIA3, PVT1, OR2J2, ASIP, PKDREJ, F2RL3, KIAA1654, OR7E24, DOCK9, NTRK3, RBMY2FP, RFPL1, ZXDB, PCDHA10, CIITA, LOC257152, CATR1, ZNF80, N4BP2L2-IT2,
HES2, ASCL2, WNT1, FZD7, GOLGA6A, SPO11, SLC5A4, CHRNA4, CDH9, BRAF, SACK1E, MKRN3, SH2D3A, WRNIP1, SLC25A30, PURG, ATP2B3, COPE, DENND5B, MTNR1A, ABCB11, DHODH, BLZF1, SAA3P, NOP14-AS1,
SCN7A, SPHK2, NOL10, KCNA2, MYCNOS, SPPL2B, GYPE, PPP4R4, PRKAA2, CYLC1, SOX2, EPHA5, ZNF362, TBC1D22B, CEP104, NPHP1, AP4E1, TTTY2, MYCT1, MCM3AP, SLC4A10, ULK4, SEMG2, GDNF, WFS1,
SLC6A2, FCGR1A, LPAR4, SMIM2, IL4, ZFP2, GPD2, BTBD18, MYO7B, PCDHA2, SMARCA4, ATXN3L, SAMD4A, NUDCD3, OR10C1, GCM1, MPL, ZKSCAN8, ZNF674, ASMTL-AS1, AKIRIN2-AS1, MRPS18C, RPS14, GRK4, COL19A1,
MYT1L, ZNF287, SCAMP1, RAB9BP1, FBXO4, LOC145678, DDX28, BAG6, PCDHA9, OR2F2, MAGEB3, CDKN2D, GPR135, SLC48A1, ANKMY1, GUCY2F, OR10H2, BAIAP2, GAN, ZNF549, OR2W1, BTRC, PLA2G2F, LOC100131298, IRGC,
PARD6B, MAU2, MTMR7, PCDHGA11, GPR39, PRY, GART, BTN2A3P, RPL18, GTPBP10, H3C1, NAA80, SPATA31F2P, ZNF771, NAG18, ELK4, P2RY1, RXFP3, PITPNM3, OR12D2, TAP2, TAAR3P, FLJ20712, ACE, LOC1720

Down-regulated or lower (300):
AACS, ABHD6, ACKR2, ACSM1, ACTL7B, ADAM18, ADAM30, ADAM8, ADGRE3, ADM, ADRA1D, AMELY, AMHR2, ARFRP1, ARPP19, ATG10, ATP4A, ATRN, AVP, BARX1, BARX2, BCAT2, BFSP2, BLCAP, BPY2,
BRD7P3, C13ORF41, C1orf21, C2CD3, C5AR1, CACNG5, CALML3, CARD10, CASC3, CBL, CCDC134, CCDC28B, CCL1, CCR5, CD300C, CD33, CD8B, CDC5L, CDK19, CEACAM3, CENPC, CENPO, CEP250, CEP41, CFAP410,
CFAP74, CHCHD3, CHRNA6, CHRNE, CKAP2, CLDN9, CLPX, CLSTN1, CNGB3, COG4, COX10, CROCCP3, CRYBB2, CST8, CTNNA3, CXCR3, CXCR6, CYTH4, DAPK2, DDAH1, DDR1-DT, DGCR5, DHX58, DKFZP434C153, DLK2,
DNAJA3, DNM1, DOCK2, DPYSL4, DRD2, DUOX1, DUX1, DZIP3, E2F1, EDN2, EDRF1, EED, EFR3B, ELK1, EPO, ESPN, ESR2, ESRRA, FAM182A, FAM182B, FAN1, FGF6, FKBP4, FOXE3, FOXRED2,
GABRG3, GABRR2, GGTLC2, GJA8, GJD2, GLYR1, GOLT1B, GON4L, GPKOW, GRIK5, GRM1, GRM8, GSTT4, GTF2E2, GTF3C1, H2BC12, HCN2, HEYL, HFE, HMOX2, HNRNPUL2, HTR5A, HTR6, IBA57, ICMT,
IER3, IKZF4, IL25, INKA2, INTS7, IRS4, ITGA9, ITPK1, KCNA10, KCNB2, KCNJ5, KCNQ3, KCNQ4, KDM4C, KIF15, KIF18B, KIF25, KIR2DL1, KIR2DL2, KIR2DL4, KIR2DS1, KIR2DS2, KIR2DS5, KIR3DL3, KLF17P1,
KLK14, KRT85, KRTAP5-9, KTN1, LGALS14, LILRA1, LILRB1, LILRB2, LILRB3, LOC100131825, LOC441601, LRRC40, LRRN2, LUZP2, LZTS1, MADD, MAGOH2P, MAPK11, MARK3, MBL1P, MELTF, MEPE, MFAP1, MMP25, MRE11,
MSI1, MTMR10, MTNR1B, MTOR, MVB12B, MVK, MYBBP1A, MYL10, MYO7A, NDST4, NDUFA8, NECTIN1, NEUROG1, NKX2-5, NLRP1, NOS1, NPPA, OR2F1, OR7C1, OSM, P2RY2, P3H3, PARP11, PCDHB1, PCLAF,
PCSK6, PCYT1B, PEG10, PES1, PHF24, PHLDB1, PLA2G3, PLCB2, PLD2, PLEKHG6, PLOD1, PLOD3, POFUT2, POLD3, POLG, POPDC2, PPP1R37, PPP2R2D, PPP2R5D, PRAMEF11, PRRG3, PRSS50, QTGAL, RAB27A, RABIF,
RAN, RDH8, RFC1, RGCC, RGR, RGS11, RGS2, RHO, RIN3, RITA1, RND3, RNH1, RPA1, RPL7A, RPS23, RPS6, RSPH6A, RTN2, RUNX2, RXRG, SAP30, SCCPDH, SCFD1, SDK2, SELL,
SEMA6B, SESN1, SGCA, SGF29, SGK2, SIGLEC7, SLC11A1, SLC35A2, SLC6A11, SLC7A5, SLC8A1, SMC4, SNRK, SNRNP35, SOAT2, SRC, SRF, SSX1, SSX3, STMN3, TAF5, TEX13B, TFDP3, TGS1, TIMELESS,
TMEM94, TNFRSF25, TNFRSF8, TOM1L2, TP53BP1, TPSG1, TRAF2, TRMT61A, TRPC2, TSPY1, TUBA8, TUBB6, TYMS, UBA3, UBN1, UCP3, UMPS, VCPIP1, VDAC3, WIPF1, ZNF335, ZNF467, ZNF609, ZNF79, ZWINT
